Set: BRD-K33379087_tivantinib_A375_24_h_1.11_um
Species: Homo sapiens
Database: Harmonizome dataset LINCS L1000 CMAP Signatures of Differentially Expressed Genes for Small Molecules
Set type: small molecule perturbation
Association: gene-small molecule associations by differential expression of gene following small molecule perturbation
Measurement: gene expression by L1000 assay

Increased expression (101):
1060P11.3, ACTG2, ACTN1, ADM, ADRB2, AKAP8L, AMFR, APOD, ATF3, AVPI1, BAX, BTG2, CCN1, CCNA1, CCND2, CD163, CD55, CDKN1A, CFD, CLEC11A, CUX2, CXCL13, DDB2, DYRK3, EGR1,
EGR3, EMP3, FAS, FCMR, FOSB, GADD45A, GDF15, GLUL, GPRC5A, H1-2, H2AC6, H2BC12, H2BC12L, H2BC5, H2BC6, H2BC7, H2BC8, H2BC9, H3C10, H4C8, HBEGF, HMGCS1, HMOX1, HSPA4L, HSPB8,
IER3, IER5, INPP4B, JCHAIN, JUNB, KCTD5, KLHL21, KRT14, KRT17, LMO3, LTF, MAFF, MAGEB2, MMP9, MUC5B, MYO5C, NNMT, NOTCH1, NPR3, NR4A3, NUPR1, OXSR1, PER2, PLCB4, PLK2,
POLR1D, PPP1R15A, PRKCB, PRSS21, PSTPIP2, PTP4A1, RGS1, RGS10, RIOK3, RPS27L, S100A8, SERPINA1, SESN1, SFN, SLC39A8, SSX1, STAR, STXBP2, TAGLN, TCF4, TENT5A, TIGAR, TIMP1, TIPARP, TUFT1,
ZNF91

Decreased expression (73):
ADGRG6 AKR1B1 AKR1C1 AKR1C2 ANK3 ATXN1 B4GALT5 BEX3 BIN1 BSCL2 CADM1 CCNF CDK1 CFI COL1A2 COL3A1 COL6A1 CRYL1 CXCL12 CXCL5 CXCL6 DDX17 DPYSL3 ERBB3 GNG11
HMGA2 HOPX HOXA5 KIF11 KIF18B KRT13 LAPTM4B LGR5 LRIG1 MELK MET MLLT11 MMD NES NID1 NREP NUSAP1 PBK PGM1 PLAT PLP1 PSD3 REG3A RGS5 RRM2
S100A7 SEMA3C SHCBP1 SLC11A2 SMAD1 SPARC SRPX SRPX2 TFPI2 TGFBR2 TOP2A TUBB TUBB2A TUBB2B TUBB3 TUBB4B TUSC3 UBE2A UBE2C UCHL1 VCAM1 VCAN WWTR1
